CPC019 PC3 6H-BRD-K49010888-10.0
Homo sapiens, Enrichr library LINCS L1000 Chem Pert

Set type: genes differentially expressed after treatment with a drug or compound
Resource: https://clue.io/

Up-regulated or higher (75):
CACYBP, CHKB, SLC25A5, DLEC1, ADH5, ERLIN1, CTRB2, CEBPD, NOS3, CLDN7, FOXC2, CDH3, REEP5, APOE, ATP6V1D, SLC27A3, ASIC2, C5, TM4SF1, EIF1AX, CIZ1, SOX11, HDAC6, ADAMTS7, ALG12,
NOTCH1, NAXD, CLEC4A, ATXN2L, HDGFL3, EP400, FOXM1, IL17RC, SRCAP, ADD3, ATF1, CCL17, ABCE1, ARHGAP19, CRISP1, ARHGEF3, ASMTL, LOX, HSD17B11, IL22RA1, CRY2, CAPN6, CLN8, GNB5, CENPS,
UBE2C, CLTA, CEP72, CA4, GRID2, CCL25, FBXO9, ASRGL1, CCR9, CCL5, CHRDL1, PTK2B, IKZF1, CTF1, FAM149B1, OR2B2, LRPAP1, ARHGAP22, DCAF11, HNRNPH3, AQP1, DSG2, CRTC3, CHRNG, FAIM

Down-regulated or lower (19):
ACTR5 ATP2A3 ATP2B2 BTC CCND3 CDKN2A CFLAR DHRS2 EED ESS2 HROB IL6ST ITGB4 MAPKAPK2 MELK MPP3 NRG1 RECK STAT5B
